# CPC006 A673 6H-ro 28-1675 ?-160.0

Organism: Homo sapiens
Source: Enrichr library LINCS L1000 Chem Pert
Set type: genes differentially expressed after treatment with a drug or compound
Resource: https://clue.io/

Up-regulated or higher (142):
ABCC2, ACSBG2, ADCY2, ADH5, AKAP13, AKR1C1, ANGPT2, ANP32A, AREG, ARHGAP6, ARHGEF3, ARIH1, ARL4A, ASGR1, ASMTL, ASPN, ASRGL1, ATP1B1, ATP2B2, ATP6V1E1, ATP9A, BCAT2, BMAL1, BOP1, BTF3P11,
C2CD5, C5, CALCRL, CBLL1, CCL25, CD4, CDC42EP1, CDH3, CDK10, CENPN, CEP57, CEP76, CIAO1, CLCNKB, CLEC4A, CLPP, COQ8A, CPA4, CR1, CRB1, CTF1, CUL5, CYP2W1, CYP51A1, DCAF10,
DCTD, DDX60, DGCR11, DHX38, DICER1, DKFZP434A062, DNAH9, DNASE2, DOCK9, DRD2, DSE, DSG1, DST, DUSP3, DYNC2LI1, ECEL1, EDA, ELAVL2, ENTREP3, EPN2, EPOR, ERG28, FBXL12, FBXO9, FSHB,
FSHR, GABRP, GDI2, GPD2, GPER1, GREM2, GRID2, GRIK1, GRTP1, GTSE1, GULP1, GYS1, H4C1, HAO1, HBB, HCRTR2, HDAC1, HDC, HDGFL3, HFE, HIGD1B, HLA-DQB1, HLF, HOMER2, HSD17B11,
IFNA2, IL22RA1, IL6ST, JUN, KIAA0753, KRT10, MAIP1, MAP2K2, MEIS3P1, MNAT1, MPC2, MSX1, MT1G, MTMR7, MVB12B, NBR1, NCR3, NFIL3, NIPSNAP1, NTRK2, PCDH7, PDE4DIP, PKP3, PODNL1, PPCDC,
PSMB10, RAB11FIP2, RHOV, RRN3, SLC14A2, SLC27A3, SORBS3, STXBP1, TBC1D30, TMEM132A, TRIM13, TRPM3, TUBB6, UNC93B1, UTP14A, XPO7, ZNF132

Down-regulated or lower (79):
NPR3, AFF1, TBPL1, AGTR2, APOC4, DTNB, ACAD8, LPGAT1, USP22, COG7, CMA1, BBS4, ASGR2, APPBP2, RECK, MMP1, PTPRC, EGLN1, GP2, CREBL2, SPDL1, SEC22B, ALDOA, DNAJC1, LOC100507009,
NR3C2, CA6, APOA1, PLD1, ELAVL4, CADM4, OPRM1, GPAA1, ALPL, CD8B, CYP1A1, CCL18, PTPN14, CCL5, TBC1D1, EPS8, ACRV1, PNLIPRP2, PPWD1, NPBWR2, NR3C1, MBD3, CCND3, NUDT21, ADAM17,
IRF5, CLEC1B, ID4, TEAD3, RB1, BNIP3, FRMD4A, DHRS9, PTPRK, GRM1, AGPAT3, ATP5MJ, RBPMS, AGPAT4, RARB, C14orf93, TBX10, ALDH9A1, CD93, PMP22, LCK, ATRX, ANO10, ADCK2, TLK1,
EHMT1, AAK1, CACNA1I, CUL4B
